# CPC006 RMGI 6H-BRD-K43620258-80.0

Organism: Homo sapiens
Source: Enrichr library LINCS L1000 Chem Pert
Set type: genes differentially expressed after treatment with a drug or compound
Resource: https://clue.io/

Up-regulated or higher (133):
- ACTL7B (actin like 7B)
- ETF1 (eukaryotic translation termination factor 1)
- NPR2 (natriuretic peptide receptor 2)
- PGRMC1 (progesterone receptor membrane component 1)
- EIF3G (eukaryotic translation initiation factor 3 subunit G)
- PPIA (peptidylprolyl isomerase A)
- ARID5B (AT-rich interaction domain 5B)
- ADRA2A (adrenoceptor alpha 2A)
- ATP2B3 (ATPase plasma membrane Ca2+ transporting 3)
- DENR (density regulated re-initiation and release factor)
- CLDN7 (claudin 7)
- UBE3B (ubiquitin protein ligase E3B)
- DCAF11 (DDB1 and CUL4 associated factor 11)
- EHMT1 (euchromatic histone lysine methyltransferase 1)
- FLT1 (fms related receptor tyrosine kinase 1)
- TBC1D9 (TBC1 domain family member 9)
- JPT2 (Jupiter microtubule associated homolog 2)
- EPHB2 (EPH receptor B2)
- CCL5 (C-C motif chemokine ligand 5)
- KIR3DL1 (killer cell immunoglobulin like receptor, three Ig domains and long cytoplasmic tail 1)
- UBQLN2 (ubiquilin 2)
- GPR107 (G protein-coupled receptor 107)
- FZD3 (frizzled class receptor 3)
- CCL25 (C-C motif chemokine ligand 25)
- CHD8 (chromodomain helicase DNA binding protein 8)
- NOX4 (NADPH oxidase 4)
- ADAMTS7 (ADAM metallopeptidase with thrombospondin type 1 motif 7)
- IGHM (immunoglobulin heavy constant mu)
- EDA (ectodysplasin A)
- CGREF1 (cell growth regulator with EF-hand domain 1)
- HNF4G (hepatocyte nuclear factor 4 gamma)
- SPINK2 (serine peptidase inhibitor Kazal type 2)
- ACO2 (aconitase 2)
- ATXN10 (ataxin 10)
- CST8 (cystatin 8)
- GOSR1 (golgi SNAP receptor complex member 1)
- DICER1 (dicer 1, ribonuclease III)
- ATP1A1 (ATPase Na+/K+ transporting subunit alpha 1)
- HSPH1 (heat shock protein family H (Hsp110) member 1)
- ATP11A (ATPase phospholipid transporting 11A)
- SMYD3 (SET and MYND domain containing 3)
- EN1 (engrailed homeobox 1)
- CYP1A2 (cytochrome P450 family 1 subfamily A member 2)
- SH3BP5 (SH3 domain binding protein 5)
- KCNK15 (potassium two pore domain channel subfamily K member 15)
- ARL6IP1 (ARL6 interacting reticulophagy regulator 1)
- FAM120A (family with sequence similarity 120 member A)
- CORO1A (coronin 1A)
- PHKB (phosphorylase kinase regulatory subunit beta)
- GABRB3 (gamma-aminobutyric acid type A receptor subunit beta3)
- TMCO1 (transmembrane and coiled-coil domains 1)
- NUDT7 (nudix hydrolase 7)
- AMDHD2 (amidohydrolase domain containing 2)
- ABCA5 (ATP binding cassette subfamily A member 5)
- TCP10L3 (t-complex 10 like 3 (pseudogene))
- EIF1AX (eukaryotic translation initiation factor 1A X-linked)
- NT5C (5', 3'-nucleotidase, cytosolic)
- EMC7 (ER membrane protein complex subunit 7)
- BAZ2A (bromodomain adjacent to zinc finger domain 2A)
- CACNA1I (calcium voltage-gated channel subunit alpha1 I)
- CCHCR1 (coiled-coil alpha-helical rod protein 1)
- ARHGAP33 (Rho GTPase activating protein 33)
- EID1 (EP300 interacting inhibitor of differentiation 1)
- FZD7 (frizzled class receptor 7)
- HOMER2 (homer scaffold protein 2)
- NPAS1 (neuronal PAS domain protein 1)
- HLF (HLF transcription factor, PAR bZIP family member)
- G6PC2 (glucose-6-phosphatase catalytic subunit 2)
- HDAC6 (histone deacetylase 6)
- FAIM (Fas apoptotic inhibitory molecule)
- BLK (BLK proto-oncogene, Src family tyrosine kinase)
- RFPL2 (ret finger protein like 2)
- COPS8 (COP9 signalosome subunit 8)
- UTP14A (UTP14A small subunit processome component)
- SMNDC1 (survival motor neuron domain containing 1)
- ADH5 (alcohol dehydrogenase 5 (class III), chi polypeptide)
- APOE (apolipoprotein E)
- AQP1 (aquaporin 1 (Colton blood group))
- ARMC1 (armadillo repeat containing 1)
- ZNF586 (zinc finger protein 586)
- ATXN2L (ataxin 2 like)
- ADRA2B (adrenoceptor alpha 2B)
- PLXDC1 (plexin domain containing 1)
- DHRS7 (dehydrogenase/reductase 7)
- ARHGEF3 (Rho guanine nucleotide exchange factor 3)
- DYNLT1 (dynein light chain Tctex-type 1)
- RFX1 (regulatory factor X1)
- REG1CP (regenerating family member 1 gamma, pseudogene)
- CALU (calumenin)
- CBFA2T2 (CBFA2/RUNX1 partner transcriptional co-repressor 2)
- PLXNA1 (plexin A1)
- HOXB8 (homeobox B8)
- C5 (complement C5)
- ID4 (inhibitor of DNA binding 4)
- PHGDH (phosphoglycerate dehydrogenase)
- IL22RA1 (interleukin 22 receptor subunit alpha 1)
- DGCR11 (DiGeorge syndrome critical region gene 11)
- ATP2C1 (ATPase secretory pathway Ca2+ transporting 1)
- AURKA (aurora kinase A)
- SSTR3 (somatostatin receptor 3)
- HUNK (hormonally up-regulated Neu-associated kinase)
- CACNG4 (calcium voltage-gated channel auxiliary subunit gamma 4)
- ULK2 (unc-51 like autophagy activating kinase 2)
- LOXL3 (lysyl oxidase like 3)
- BATF (basic leucine zipper ATF-like transcription factor)
- HUS1 (HUS1 checkpoint clamp component)
- ICA1 (islet cell autoantigen 1)
- FBXL12 (F-box and leucine rich repeat protein 12)
- PWP1 (PWP1 homolog, endonuclein)
- PLSCR2 (phospholipid scramblase 2)
- MAGI1 (membrane associated guanylate kinase, WW and PDZ domain containing 1)
- CD164 (CD164 molecule)
- RNGTT (RNA guanylyltransferase and 5'-phosphatase)
- HSP90B1 (heat shock protein 90 beta family member 1)
- AGPAT5 (1-acylglycerol-3-phosphate O-acyltransferase 5)
- CACNG5 (calcium voltage-gated channel auxiliary subunit gamma 5)
- NABP1 (nucleic acid binding protein 1)
- BCLAF1 (BCL2 associated transcription factor 1)
- HIC2 (HIC ZBTB transcriptional repressor 2)
- EPB41L3 (erythrocyte membrane protein band 4.1 like 3)
- ARHGEF17 (Rho guanine nucleotide exchange factor 17)
- HNF4A (hepatocyte nuclear factor 4 alpha)
- ARHGAP35 (Rho GTPase activating protein 35)
- SASH3 (SAM and SH3 domain containing 3)
- HCG4B (HLA complex group 4B)
- MNAT1 (MNAT1 component of CDK activating kinase)
- FOXC2 (forkhead box C2)
- NOTCH1 (notch receptor 1)
- NPAS2 (neuronal PAS domain protein 2)
- GBP2 (guanylate binding protein 2)
- CASP6 (caspase 6)
- APOOL (apolipoprotein O like)
- HIGD2A (HIG1 hypoxia inducible domain family member 2A)

Down-regulated or lower (51):
- ADRA1A (adrenoceptor alpha 1A)
- KAT7 (lysine acetyltransferase 7)
- EIF5A (eukaryotic translation initiation factor 5A)
- ACTB (actin beta)
- HTR3A (5-hydroxytryptamine receptor 3A)
- ZSCAN12 (zinc finger and SCAN domain containing 12)
- RFX5 (regulatory factor X5)
- EYA2 (EYA transcriptional coactivator and phosphatase 2)
- CAMK2B (calcium/calmodulin dependent protein kinase II beta)
- FEV (FEV transcription factor, ETS family member)
- HEATR1 (HEAT repeat containing 1)
- PRY (PTPN13 like Y-linked)
- EPHA3 (EPH receptor A3)
- UBE2J1 (ubiquitin conjugating enzyme E2 J1)
- KLC2 (kinesin light chain 2)
- TCP1 (t-complex 1)
- CLEC7A (C-type lectin domain containing 7A)
- CYP2A7 (cytochrome P450 family 2 subfamily A member 7)
- NGRN (neugrin, neurite outgrowth associated)
- CYP3A43 (cytochrome P450 family 3 subfamily A member 43)
- TGM1 (transglutaminase 1)
- ADAR (adenosine deaminase RNA specific)
- FAM149A (family with sequence similarity 149 member A)
- LOC100499177
- IPO13 (importin 13)
- TSPAN3 (tetraspanin 3)
- IGFBP1 (insulin like growth factor binding protein 1)
- BBS4 (Bardet-Biedl syndrome 4)
- ATXN7L1 (ataxin 7 like 1)
- APOA1 (apolipoprotein A1)
- DAP (death associated protein)
- CD163 (CD163 molecule)
- ZYX (zyxin)
- DKFZP434A062 (uncharacterized LOC26102)
- HBB (hemoglobin subunit beta)
- COLGALT2 (collagen beta(1-O)galactosyltransferase 2)
- ARHGAP33 (Rho GTPase activating protein 33)
- IGHM (immunoglobulin heavy constant mu)
- FDFT1 (farnesyl-diphosphate farnesyltransferase 1)
- ASB4 (ankyrin repeat and SOCS box containing 4)
- ACAA1 (acetyl-CoA acyltransferase 1)
- AHCYL2 (adenosylhomocysteinase like 2)
- AGL (amylo-alpha-1,6-glucosidase and 4-alpha-glucanotransferase)
- IGFBP6 (insulin like growth factor binding protein 6)
- SKIC2 (SKI2 subunit of superkiller complex)
- INTS3 (integrator complex subunit 3)
- OR2W1 (olfactory receptor family 2 subfamily W member 1)
- CCDC81 (coiled-coil domain containing 81)
- PUF60 (poly(U) binding splicing factor 60)
- MAU2 (MAU2 sister chromatid cohesion factor)
- ADRB2 (adrenoceptor beta 2)
